Organism: Homo sapiens
Source: Harmonizome dataset CMAP Signatures of Differentially Expressed Genes for Small Molecules
Set type: small molecule perturbation
Association: gene-small molecule associations by differential expression of gene following small molecule perturbation
Measurement: gene expression by microarray

Increased expression (98):
- ADAMTS5 (ADAM metallopeptidase with thrombospondin type 1 motif 5)
- AGMAT (agmatinase (putative))
- ALDH1L1 (aldehyde dehydrogenase 1 family member L1)
- ALOXE3 (arachidonate epidermal lipoxygenase 3)
- ART1 (ADP-ribosyltransferase 1)
- B3GNT3 (UDP-GlcNAc:betaGal beta-1,3-N-acetylglucosaminyltransferase 3)
- B4GALT1 (beta-1,4-galactosyltransferase 1)
- BAIAP3 (BAI1 associated protein 3)
- BRF1 (BRF1 general transcription factor IIIB subunit)
- CABIN1 (calcineurin binding protein 1)
- CBARP (CACN subunit beta associated regulatory protein)
- CCNJL (cyclin J like)
- CCRL2 (C-C motif chemokine receptor like 2)
- CDADC1 (cytidine and dCMP deaminase domain containing 1)
- CFAP410 (cilia and flagella associated protein 410)
- CLCA4 (chloride channel accessory 4)
- CNN3 (calponin 3)
- COL6A1 (collagen type VI alpha 1 chain)
- COL9A3 (collagen type IX alpha 3 chain)
- CTRL (chymotrypsin like)
- CYP4F2 (cytochrome P450 family 4 subfamily F member 2)
- DGCR2 (DiGeorge syndrome critical region gene 2)
- DNAJA4 (DnaJ heat shock protein family (Hsp40) member A4)
- DSG3 (desmoglein 3)
- EGR4 (early growth response 4)
- EIF2S2 (eukaryotic translation initiation factor 2 subunit beta)
- ERCC2 (ERCC excision repair 2, TFIIH core complex helicase subunit)
- FABP3 (fatty acid binding protein 3)
- FLJ11292
- FOXF1 (forkhead box F1)
- FRMD4B (FERM domain containing 4B)
- GJA8 (gap junction protein alpha 8)
- GMPR (guanosine monophosphate reductase)
- GUCY1A2 (guanylate cyclase 1 soluble subunit alpha 2)
- H6PD (hexose-6-phosphate dehydrogenase/glucose 1-dehydrogenase)
- HFE (homeostatic iron regulator)
- IBA57 (iron-sulfur cluster assembly factor IBA57)
- ICAM1 (intercellular adhesion molecule 1)
- ICOS (inducible T cell costimulator)
- IKZF1 (IKAROS family zinc finger 1)
- IL11 (interleukin 11)
- ITGB7 (integrin subunit beta 7)
- KLHL22 (kelch like family member 22)
- KRT17 (keratin 17)
- L3MBTL1 (L3MBTL histone methyl-lysine binding protein 1)
- LAMA4 (laminin subunit alpha 4)
- LILRB2 (leukocyte immunoglobulin like receptor B2)
- MAPK7 (mitogen-activated protein kinase 7)
- MARK4 (microtubule affinity regulating kinase 4)
- MBNL2 (muscleblind like splicing regulator 2)
- MMP11 (matrix metallopeptidase 11)
- MYL4 (myosin light chain 4)
- MYLK (myosin light chain kinase)
- NOD1 (nucleotide binding oligomerization domain containing 1)
- NRP2 (neuropilin 2)
- OAS2 (2'-5'-oligoadenylate synthetase 2)
- ODAD2 (outer dynein arm docking complex subunit 2)
- OSMR (oncostatin M receptor)
- PATZ1 (POZ/BTB and AT hook containing zinc finger 1)
- PIK3R4 (phosphoinositide-3-kinase regulatory subunit 4)
- PKD1L1-AS1 (PKD1L1 antisense RNA 1)
- POLL (DNA polymerase lambda)
- PSMD9 (proteasome 26S subunit, non-ATPase 9)
- PTGER3 (prostaglandin E receptor 3)
- PTPN11 (protein tyrosine phosphatase non-receptor type 11)
- PTX3 (pentraxin 3)
- RBBP9 (RB binding protein 9, serine hydrolase)
- RBM12B (RNA binding motif protein 12B)
- RCAN1 (regulator of calcineurin 1)
- RELB (RELB proto-oncogene, NF-kB subunit)
- RGS12 (regulator of G protein signaling 12)
- RPS4Y1 (ribosomal protein S4 Y-linked 1)
- SERPINF1 (serpin family F member 1)
- SLC15A1 (solute carrier family 15 member 1)
- SLC24A3 (solute carrier family 24 member 3)
- SLC30A3 (solute carrier family 30 member 3)
- SLC35C1 (solute carrier family 35 member C1)
- SLC44A1 (solute carrier family 44 member 1)
- SLC5A2 (solute carrier family 5 member 2)
- SMTN (smoothelin)
- SORBS1 (sorbin and SH3 domain containing 1)
- SP1 (Sp1 transcription factor)
- SRC (SRC proto-oncogene, non-receptor tyrosine kinase)
- STX7 (syntaxin 7)
- TFAP4 (transcription factor AP-4)
- TMEM259 (transmembrane protein 259)
- TNFRSF8 (TNF receptor superfamily member 8)
- TREM2 (triggering receptor expressed on myeloid cells 2)
- TSHR (thyroid stimulating hormone receptor)
- TUBA3C (tubulin alpha 3c)
- USP46 (ubiquitin specific peptidase 46)
- WDR91 (WD repeat domain 91)
- WIPI2 (WD repeat domain, phosphoinositide interacting 2)
- XRCC4 (X-ray repair cross complementing 4)
- ZNF277 (zinc finger protein 277)
- ZNF318 (zinc finger protein 318)
- ZNF358 (zinc finger protein 358)
- ZNF506 (zinc finger protein 506)

Decreased expression (98):
ZNF428, NXPH4, PIK3C2B, AMT, SIRAL2, GNG4, TBX19, CYP20A1, CHAC1, MAP9, PER3, PROS1, CYP26A1, PIM2, CERT1, NNT, TRPV1, RPRM, GATA4, TRDMT1, STAG3L1, CLN6, PPP4R3B, SMPDL3B, GUSBP3,
CD2AP, SCYL2, METTL16, EPHA2, MANBA, TAF13, KLF11, BRIP1, TET3, GPX2, XYLT2, RNPEPL1, TTC28, OLFML2A, ACADSB, ENO2, DBR1, OR7E47P, TRPM4, DDX54, ZNF611, DSCAM, THBS3, CAPRIN2, VCPIP1,
XAB2, IRF1, GIT2, H2AC14, CCP110, B3GNT2, HOXA4, DENND4A, RPGR, MAGI1, TMC5, SAMHD1, SLC26A2, EAF2, PRMT7, SHARPIN, APLP1, ZNF10, TTBK2, SAV1, LRRC8E, DDIT3, TCTN1, KCNS1, DFFB,
SYCP2, ADGRL2, COX6A2, MITF, FAM30A, SYNC, MBTD1, METTL25B, BRPF1, BBC3, PADI1, FURIN, SRGAP2, ZNF747, FAM204A, TNS2, LZTS3, EVPL, FBXL6, DOCK1, VPS50, GPR87, SLC20A2

Gene set: aminocaproic acid-6501
